Organism: Homo sapiens
Source: Enrichr library RNAseq Automatic GEO Signatures Human
Set type: genes differentially expressed between conditions of a GEO RNA-seq study

Up-regulated or higher (250):
NFKB1, OSMR, IL2RB, AC005077.14, NT5DC3, SLC22A5, GAD1, SLC6A6, MMP9, ZDHHC14, PADI3, OXTR, B4GALT1, MMP1, RAB31, E2F6, TMEM201, GAB2, SLC5A5, C6orf132, ARMCX3, UBALD2, FRMD8, NRIP1, WNT4,
GALNT18, ARHGAP26, AC240274.1, BIRC3, HSPB8, A4GALT, SPECC1L-ADORA2A, ADORA1, ARHGAP31, TMEM120B, HSD11B2, RPS6KA2, SPRY4, MTCL1, RPS6KL1, HIP1, SLC25A25, MYC, VASH1, DOT1L, RAB37, ITGA2, CCL2, EFNB1, NFKB2,
RAB40B, TMOD2, ARMCX6, BCL2, PNPLA3, CXCL12, PHLDA1, BARX2, SLCO4A1, NAV2, SMOX, OPN3, SEC14L2, STX11, ICOSLG, CHST1, CYP4F22, TFF1, URB1, STAT5A, LRRC8C, LIF, TRABD2B, FOXC1, TRIM47,
IRX2, MEAK7, KRT89P, FOXK2, BDKRB2, IGFBP4, MMP10, EGFR, COTL1, ADAMTSL5, TNFAIP2, NBPF1, LAMA3, PPARGC1B, LONRF2, RELT, PRAG1, IRGQ, ITCH, AC005336.4, XBP1, ADRA2A, ATP2C2, NFAM1, SERPINA5,
AREG, SH3PXD2B, GFOD1, DOK7, MERTK, RNF223, HEG1, SPNS2, DAPK2, KCNK6, SERPINB8, IGF2, IL6ST, ADRB1, MAG, EFHD2, FJX1, ZC3H12C, KCNK5, IL32, KCNF1, ROBO1, IGFL1, MAMLD1, PTAFR,
B4GALT5, STX1A, HS3ST3B1, UPP1, PTGES, NOL6, KAZN, CD83, TNF, TSPAN5, TNIP1, GFPT2, USP36, RAPGEFL1, RARA, IL17RB, LOX, ANO6, ERN1, EBI3, FAM222A, CHDH, NFKBIB, BID, THBS1,
NKX3-1, ASB13, PBX4, RELB, ERRFI1, IFNGR2, RUBCNL, PITPNM2, BEGAIN, EXOC3L4, CYP4F11, TIFA, RET, ARHGAP40, TSKU, ZNF703, SPATA2, GNA12, TNFRSF10A, PRMT2IP, LRRC61, LAMC2, NPTX1, ADORA2A, AMZ1,
IRAK2, ABAT, WDR4, NINJ1, PLEKHG4B, SH3TC1, PDLIM3, SLC2A1, UNC5B, ALCAM, BATF, LTB, EPOP, LRIG1, RASGRP1, LRG1, GPRIN1, TGM2, FLT3, WNT10B, MEX3A, EEIG1, ITGB5, TRAF3, BEND3,
KMO, BCL11B, ASPNAT, KIF3C, SIAH2, FAT1, KDM4B, DPM2, JAK1, ADAMTS9, CEBPB, DNMBP, USP31, S100A3, APOA1, CHST8, SMTNL2, PRKAR2B, RP11-295K3.1, DHX34, RHOBTB1, LONP2, VHL, AP3B2, ITGAV,
FMNL3, LRRN2, MAP3K8, NPHS1, PTP4A3, RIPK2, SLC38A12, IFNAR2, ICAM1, PITX1, LAMB3, TGIF2, FHOD3, KIF12, IKBKE, USP35, MICAL2, CH507-9B2.1, PGR, SHB, SLC16A9, B4GALNT2, CHSY1, DGAT2, PGLYRP2

Down-regulated or lower (250):
ABCC5, ACSS3, ADAM10, ADAMTS19, ADRA2C, AGPAT1, AKAP9, AKTIP, ALAD, AMIGO2, AMOT, AMOTL2, ANK3, ANKMY2, ANKRD50, APBA1, ARHGAP18, ARHGEF37, ARMC9, ARNT, ASAP3, ASH2L, ATP7A, ATP8B2, BBS4,
BCKDHB, BCL2L1, BLNK, BNIP3, BNIP3L, BRINP3, BRPF3, CAMK2N1, CCNG2, CD55, CDH3, CDKN1B, CERS2, CERS4, CFAP206, CKAP2, CORO2A, CPEB4, CRYBG1, CTDSPL, CTNND1, CTTNBP2NL, CUL4B, CYFIP2, DDIT4,
DLG3, DLX4, DNAJC13, DNAJC22, EFNA5, EHHADH, ENTPD5, EPB41L2, EPB41L5, EPOR, EPS8, ERMAP, ERV3-1, ESRP1, FA2H, FAM110B, FAM110C, FAM161B, FAM171B, FAM217B, FBXL17, FCHO2, FHIP2A, FRMD4A, FZD4,
GALC, GATA3, GHR, GLCE, GOLGA1, GPATCH2, GPNMB, GRB14, GYG2, H1-0, H2AC25, H2AC6, HCFC2, HEXIM1, HILPDA, HLTF, HMGXB4, HNRNPLL, ID2, IGFBP5, IGSF3, INPP5J, INTS4, IP6K2, KAT2B,
KAT6B, KBTBD3, KCNG1, KCTD7, KIFC3, KITLG, KLHL20, KRABD5, LIMK2, LIN7A, LMO7, LNX1, LURAP1L, MAB21L4, MANBA, MAP2, MARCHF8, MIR1199, MMP16, MPP7, MTA3, MTERF4, NCOA1, NCOA2, NDRG1,
NEK11, NFIB, NPHP3, NUCB2, NVL, NXPE3, OLFM3, ORAI3, OSBPL10, PACSIN1, PALM3, PALS1, PCDH10, PCGF2, PDE4DIP, PDGFA, PDP1, PDS5B, PEX19, PHLDB1, PIAS3, PIK3R3, PLA2G4F, PLEKHF2, PLIN2,
PMP22, PNRC2, POF1B, PPFIBP2, PPP1R3C, PRKAB2, PRKCH, PRR15L, PTPN13, PTPN14, RAB27B, RAB3D, RAD17, RASA1, RBBP8NL, RBL2, RETREG1, RETSAT, RHOT1, RIMOC1, RIMS3, RIT1, RNF144B, RNF185, RNF43,
RP11-196G11.1, RP11-40A7.2, RP11-61L23.2, RPRM, RRM2B, SACK1B, SELENOP, SEMA3F, SGCG, SIDT1, SIKE1, SKIC3, SLC25A36, SLC44A1, SLC44A2, SLIT2, SLITRK6, SPATA7, SPDEF, SPIN3, SRGAP2, SRGAP2B, SRGAP2C, SRPK2, ST6GALNAC2,
ST8SIA4, STK3, STOM, STRADB, SUOX, SYCP2, SYDE2, TACC1, TAOK3, TBC1D2, TCAF1, TCAF2, TCEA3, TCF7L2, TEF, TENM3, TMEM131L, TMEM150C, TMEM65, TP53INP1, TRAM2, TRERF1, TRIM24, TRIM45, TRPS1,
TSC22D1, TSC22D3, TTC39B, TTC7B, TWIST1, UBA5, UBP1, USP30, VAMP2, VIPR1, VPS45, VPS54, VPS8, WDSUB1, WNT2B, YPEL3, ZDHHC17, ZFAT, ZMYM3, ZNF117, ZNF217, ZNF33A, ZNF433, ZNF572, ZNF658B

Set: Cytokines Unliganded Alter Sensitivity GSE67295 8
Study: GSE67295
